# Malignant tumor of pancreas C0346647 human GSE14245 sample 242

Organism: Homo sapiens
Source: Enrichr library Disease Perturbations from GEO
Set type: genes differentially expressed in disease samples or models against controls
Resource: http://www.ncbi.nlm.nih.gov/geo/

Up-regulated or higher (395):
TMC4, BORCS5, SLC8A1-AS1, RBSN, BTF3, LONRF1, MAP2K6, PRIM2, TMSB15B, IFNA13, NAPA, LINC00663, XRN2, AAAS, ABCC1, LOC729218, STAM, SLC17A2, MELTF-AS1, CDC42BPA, RDH8, GYS1, SRRM3, SLC67A2, NMT1,
C20orf181, SNORD89, BIRC3, IGBP1, PIN1, PLCD1, TTF1, TCF7, HAPLN3, HELZ2, NUMBL, NIM1K, SPATA31F2P, LOC101928231, FAM222A-AS1, LTK, ELK3, WDR7, SPEF2, LOC286068, DENND1C, LOC727944, LOC101928441, SENP8, TSPAN33,
CLCN1, UTF1, KLHL31, ZSCAN31, SKA3, LOC100128164, DOK5, EFHC2, OXNAD1, OR51B2, MC5R, GADD45B, PSG4, SIGLEC15, ZNF503, C1orf116, ZNF836, NLRP2, BPIFA3, RTN2, GOLGA6L6, CDIN1, ACTBP9, PGBDF, GAGE2D,
SOCS5, HSPA4L, MUC15, ERAL1, CA6, SLC13A2, TOX, GUSBP3, RPL39, PER3, IFNA7, UNC80, CRCT1, PLK2, CARF, SHISA7, SS18L2, GCC2, MC1R, ZNF444, POMP, INTS4P1, DENND6A, LOC339568, XPO6,
LILRA4, MUSTN1, ELF2, KRT76, FBXO43, TMEM38A, HOXA6, STK16, PDZD4, SRD5A2, SEMA6C, EPPIN, USH2A, ADA2, OR52A1, SPESP1, CIMIP2B, IFNB1, CFAP157, LOC100131662, DTX3, LOC100130456, LOC100505592, GAGE3, TRIM16,
HNF4G, BAHD1, FAM111A, TSPYL2, RALA, IFI27L1, ZRANB1, SH2D5, PEX39, GPX3, SLC68A1, EMC4, CDK5RAP3, S100P, SELENOO, RAD54L, LOC729173, ACADSB, RNF24, LOC100131354, WRAP53, KLK4, MT-CO1, GGCT, C19orf73,
TP53I3, CHI3L1, EIF4EBP1, PDE3B, CA13, POLR1A, RFX5, LOC102723704, NNAT, SPRR3, DIO2-AS1, CDH4, FTH1P5, MT-ND3, TCEAL8, ATP5F1E, PGBD4, NLRP10, CPD, MIR101-1, CENPV, UTP4, TGFB1, MTRF1, GDF2,
CIPC, C7orf33, SOHLH2, RGPD5, ZNF823, KLLN, CGA, ZMIZ2, NEO1, C1orf105, CRADD, PSG1, BCAS2, LOC285000, SHISA9, LRRK1, CNFN, FZD4, SHLD2, CSN1S2AP, FEZF2, PRAM1, ASH2L, BMPER, GPR153,
DEFB125, CDYL2, CCNP, MRPL45, LINC00421, RB1CC1, PRND, SLC35E2A, ESRRG, SPINT1, FLJ45513, ANKRD54, ABRAXAS1, LRFN1, PPT1, WDR70, ANO8, PLXNA3, BHMT, TNK2-AS1, HPDL, DGCR11, CALM2, BIN2, LINC01255,
KATNIP, SLC35F4, CASP14, CCNQ, TMEFF2, TUBB4B, SOX13, COL6A3, ATP5F1B, KDELR3, UBE2L6, PRPH2, TAF10, PXK, REG1A, MON2, CASC23, DPP9, IRX5, DHTKD1, IL1B, TRIM38, LINC00857, LOC101927797, DKFZP761C1711,
CSTA, LOC286009, ERP29, CHST10, RASL12, CYREN, ADAMTS20, SLC25A51, PCYOX1L, MYC, LOC100506713, CA7, LOC101928306, TRIT1, IBA57, OOEP, CSRP2, MBD3L2, LOC101929504, IFT43, XRCC2, DLL1, ITGA2B, VEGFD, XXYLT1,
UGT2B4, SLC12A8, LOC102800447, OSCP1, RNASE2CP, SPRR4, PSCA, SEC14L5, ZBTB45, PTCSC1, TMEM214, FGF5, ZNF239, LOC100287676, ATG5, SSRP1, GART, UBE3C, HRK, CHMP1B, NT5M, RPL5, ODAD3, PRELID3B, CREB3L2,
CCDC27, DHX32, LOC100506071, GAGE5, DLG5-AS1, TMEM266, FRG1BP, KIFAP3, MFSD11, HIRA, TMEM187, ZNF876P, POM121L2, PCDH9, S100A9, TMC2, CFL1, OPHN1, CCNK, COMMD9, TCF15, FAM194C, SLITRK4, TEDC2, SYNPR-AS1,
SLC12A7, BGLT3, PROSER2, DMKN, LOC101928222, LOC101928978, CMC2, TRIM36, TEX13B, TMEM31, DNMT3A, PRO2949, SLC2A10, TSPAN32, C1orf210, LGALS3, LOC284933, GSDMB, LOC728445, GRB7, LINC01530, SPIN2B, LINC01560, LOC100505786, RUBCN,
FMOD, COX6A1P2, LOC646482, LOC101929196, SLC14A2-AS1, PDCL3P4, LOC100286999, PPT2, TATDN2, HSFX2, CENPE, CATIP-AS1, WFDC10A, RPLP0P6, NPRL3, EEF1E1, ZBTB42, LOC284395, CSNK1G3, PRB1, PLXNB2, FAM219B, ANXA2P1, WFDC10B, TPR,
PUS3, ZNF852, TMPRSS13, CTAGE9, IFNGR2, DERL2, SLC46A3, PHF5A, GPR87, LINC01432, MAP3K20-AS1, PNPLA2, DDX3X, AWAT1, TMEM190, PLA2G2A, SHC4, PAK6-AS1, ADRA1A, B2M

Down-regulated or lower (205):
A1CF, ACACA, ACP5, ACSS1, ACTR3BP2, ADAD1, ALPL, APBB1IP, ARHGEF3, ARHGEF7-IT1, BCAM, BCRP3, BPIFA4P, C10orf53, C1orf167, CASQ1, CDCA7, CDKL2, CFAP97D1, CHRNA2, COLGALT1, COMMD3, CSF1R, CTDSP1, CXCL8,
DCTN5, DDX25, DHRS9, DLEU1, DNAJB6, DNAJC25, DNMT3L, DUX1, DYRK2, DZANK1, ELP2, ERVV-1, ETHE1, EXOSC3, EYA4, FAM41AY1, FBXO7, FDCSP, FGD3, FKBP5, FLJ30064, FLJ90680, FMO2, FMO4, FRMD6-AS1,
FTH1, GDI2, GGACT, GNA14-AS1, GSTM1, HLA-DPB1, HOXB1, HSPA12A, IFT172, IHH, IL11, IMPDH1, INKA2-AS1, INSR, IQCH-AS1, ITGA8, ITGB1BP2, KATNAL1, KBTBD8, KIF21B, KMT5C, KRAS, KRT84, KRT8P12, KRTAP4-1,
LHFPL3-AS2, LINC00261, LINC00354, LINC00930, LINC01222, LINC01260, LINC01424, LOC100128868, LOC100129476, LOC100287584, LOC100288294, LOC100422781, LOC100505500, LOC100509764, LOC101927468, LOC101927735, LOC101929076, LOC115110, LOC374890, LOC642313, LOC642846, LOC654342, LOC729224, LRP4, LRRC2,
LRRC2-AS1, LSM10, LVRN, MACROD2-AS1, MAPKAPK3, MBD2, MCAT, MCHR2-AS1, METTL5, MIEF2, MIEN1, MIR181A2HG, MOCOS, NAALADL1, NBL1, NEURL4, NME1, NRL, NUP58, OR10J1, OTC, OTOR, OVCH1-AS1, OXT, P3H1,
PCBP1, PCF11, PDK2, PDRG1, PFDN1, PLEKHG6, POLA1, POLB, PPL, PPY, PRCD, PROCA1, PRR4, PRRX2, PRSS36, PSME2, PTPRN2, PUF60, PYCR2, PZP, QRFPR, RABL2A, RCC1, REC8, RNF39,
RORB, RPL10A, RPL27, RPL30, RPL32, RPS7, S100A12, S100A13, SAT1, SEMA7A, SERPINA6, SH3BGR, SLC23A3, SLC25A19, SLC36A4, SLC37A1, SLC49A4, SLC4A1AP, SLC8A2, SNHG32, SNX15, SOCS3, SOWAHA, SPDEF, SPRY4-IT1,
SRGN, ST20, STX17-AS1, TAF1D, THOC7, TMEM108-AS1, TMEM132C, TMEM144, TPT1, TUBA1A, UACA, UBB, UBC, UBE2D4, UCMA, UCP1, VAMP5, VCY, WASF2, WNT11, WNT7B, XAGE2, XKRX, ZBTB47, ZFP57,
ZNF134, ZNF385A, ZNF541, ZNF607, ZNF700

Study: GSE14245
